Organism: Mus musculus
Source: Enrichr library SysMyo Muscle Gene Sets
Set type: genes differentially expressed in disease samples or models against controls
Resource: http://sys-myo.rhcloud.com/

Down-regulated or lower (230):
Banf1 Fkbp8 Arpc4 Septin9 Mrpl12 Tmem94 Msn Lrrc4b Uqcr10 Psmb4 Cep120 Tnfrsf12a Dguok Tmem184b H2-K1 Eral1 Aqp7 Lgmn Cox14 Bcat2 Ntaq1 Ndufa6 Mrc2 Mgst3 Ube2m
Rbp1 Pex5 Hspg2 R3hdm4 Mgl2 Magix Smdt1 Palm Akt1s1 Orai3 Tinagl1 Ckm Ncstn Bcam Ndufa3 Ndufb11 Coa3 Klhl42 Ddost Des Smim11 Spop Fkbp4 Timm13 Psmb6
Arhgdia Fhl2 Glrx Lrrc3b Exosc7 Tcf3 Dcps Psme1 Stat2 Borcs8 Nt5dc2 Rcan2 Eef1e1 Myo10 Agpat1 Laptm4a Pecam1 Slc12a4 Ctnnb1 Rex1bd Pef1 Ggcx Ifngr2 Ephb4 Mt1
Ilrun Coxfa4 Stambp Dcakd Micos13 Fcgrt Csnk2b Cox8b Ubl7 Zdhhc1 Gpi1 Narf Fbln1 Decr2 Pgam2 Adgrg1 Ppil1 Id1 Pfkl Mtmr2 Polr2j Rad1 Spint2 S100a1 Cdh5
Anxa6 Ndufb7 Mlf2 Usp8 Atraid Cltb Egflam Bbln Capzb Psmb2 Map1lc3a Pfdn5 Cd320 Ywhag Asb8 Mcee Pfn1 Ndufa7 D8Ertd738e Commd3 Dapk3 Echs1 Ftsj3 Fxyd1 Cdc34
Arf5 Vtn Ppp4r3a Wdr83os Jph2 Calm3 Kcnk3 Acta1 Prelp Senp2 Eef1b2 Csk Rps15 Dysf Pigyl Uqcrh Rab18 Gna12 Gipc1 Magoh Nedd8 Maged1 Fth1 Hsp25-ps1 Fitm1
Lsm2 Styxl2 Lamtor4 Hspbp1 Hsp90b1 Cox8a Mical3 Pold4 Net1 Stap2 Tle5 Bri3 Higd2a Bmp10 Drap1 Mllt1 Zhx2 Gas6 Rps9 Esam Cd9 Hras S100a13 Gabarap Ndufaf3
Sod3 Hnrnpl Polr3c Mrpl54 Rbm38 Rabac1 Aplp2 Fastk Usp21 STRA13 St3gal4 Bsg Mrpl20 C1qc Lmf1 Rps5 Itga5 Dad1 Sf3b5 Gpam Arl4d RP23-281H4.12 Pcp4l1 Aurkaip1 Atf5
Slc8a1 Twsg1 Lamb2 Lmcd1 BC005624 Snd1 Vamp8 Atp5f1e Wdr1 Crip1 Dync1li1 Ppp4c Rraga Spr Plekhj1 Fis1 Flnc Mrpl14 Itgb1bp2 Id3 Josd2 Ifitm3 Smyd1 Ube2d1 AI413582
Plin2 Meig1 Ddx41 Puf60 Eif3k

Set: MGS1266 Murine heart age12wk v age6wk GSE50399
Study: GSE50399
